# CPC006 A549 6H-dexamethasone-10.0

Organism: Homo sapiens
Source: Enrichr library LINCS L1000 Chem Pert
Set type: genes differentially expressed after treatment with a drug or compound
Resource: https://clue.io/

Up-regulated or higher (102):
- PTH (parathyroid hormone)
- GULP1 (GULP PTB domain containing engulfment adaptor 1)
- IL4R (interleukin 4 receptor)
- AKAP1 (A-kinase anchoring protein 1)
- NPAS2 (neuronal PAS domain protein 2)
- WSB2 (WD repeat and SOCS box containing 2)
- IFI44L (interferon induced protein 44 like)
- FRZB (frizzled related protein)
- ARMH3 (armadillo like helical domain containing 3)
- PKLR (pyruvate kinase L/R)
- ARHGAP12 (Rho GTPase activating protein 12)
- TBC1D31 (TBC1 domain family member 31)
- TRPM3 (transient receptor potential cation channel subfamily M member 3)
- SMYD3 (SET and MYND domain containing 3)
- MISP (mitotic spindle positioning)
- IDH3B (isocitrate dehydrogenase (NAD(+)) 3 non-catalytic subunit beta)
- SLC5A6 (solute carrier family 5 member 6)
- HAUS5 (HAUS augmin like complex subunit 5)
- CCDC59 (coiled-coil domain containing 59)
- PHGDH (phosphoglycerate dehydrogenase)
- NUDT9 (nudix hydrolase 9)
- CLDN18 (claudin 18)
- BCAP29 (B cell receptor associated protein 29)
- WNT7A (Wnt family member 7A)
- GLP2R (glucagon like peptide 2 receptor)
- APOBEC3B (apolipoprotein B mRNA editing enzyme catalytic subunit 3B)
- CYTH1 (cytohesin 1)
- ARSL (arylsulfatase L)
- PLS1 (plastin 1)
- ARFIP1 (ARF interacting protein 1)
- IFT81 (intraflagellar transport 81)
- ADRA2B (adrenoceptor alpha 2B)
- COPZ2 (coat protein complex I subunit zeta 2)
- LAP3 (leucine aminopeptidase 3)
- TRIM13 (tripartite motif containing 13)
- PHC1 (polyhomeotic homolog 1)
- ARMC1 (armadillo repeat containing 1)
- BACH1 (BTB domain and CNC homolog 1)
- AURKA (aurora kinase A)
- ASB4 (ankyrin repeat and SOCS box containing 4)
- IGHM (immunoglobulin heavy constant mu)
- CYP1A2 (cytochrome P450 family 1 subfamily A member 2)
- ESR1 (estrogen receptor 1)
- MBNL1 (muscleblind like splicing regulator 1)
- AP1M2 (adaptor related protein complex 1 subunit mu 2)
- RAB11FIP2 (RAB11 family interacting protein 2)
- DSC2 (desmocollin 2)
- HNF1A (HNF1 homeobox A)
- TNK2 (tyrosine kinase non receptor 2)
- CTSE (cathepsin E)
- ERG28 (ergosterol biosynthesis 28 homolog)
- CD44 (CD44 molecule (IN blood group))
- ZNF586 (zinc finger protein 586)
- CACNG5 (calcium voltage-gated channel auxiliary subunit gamma 5)
- HLA-DRA (major histocompatibility complex, class II, DR alpha)
- CCDC144A (coiled-coil domain containing 144A)
- LOC339290
- REEP4 (receptor accessory protein 4)
- H6PD (hexose-6-phosphate dehydrogenase/glucose 1-dehydrogenase)
- OR10J1 (olfactory receptor family 10 subfamily J member 1)
- ENPP1 (ectonucleotide pyrophosphatase/phosphodiesterase 1)
- ATP6V1E1 (ATPase H+ transporting V1 subunit E1)
- TAF6 (TATA-box binding protein associated factor 6)
- ADH5 (alcohol dehydrogenase 5 (class III), chi polypeptide)
- NPEPL1 (aminopeptidase like 1)
- APMAP (adipocyte plasma membrane associated protein)
- DCAF6 (DDB1 and CUL4 associated factor 6)
- ZNF451 (zinc finger protein 451)
- ATF7IP (activating transcription factor 7 interacting protein)
- ADRA2A (adrenoceptor alpha 2A)
- BUB1 (BUB1 mitotic checkpoint serine/threonine kinase)
- DSN1 (DSN1 component of MIS12 kinetochore complex)
- CCNB2 (cyclin B2)
- APOBEC3A (apolipoprotein B mRNA editing enzyme catalytic subunit 3A)
- AMDHD2 (amidohydrolase domain containing 2)
- GPER1 (G protein-coupled estrogen receptor 1)
- CRISP1 (cysteine rich secretory protein 1)
- ARID5B (AT-rich interaction domain 5B)
- PRCP (prolylcarboxypeptidase)
- HS3ST3A1 (heparan sulfate-glucosamine 3-sulfotransferase 3A1)
- BTBD2 (BTB domain containing 2)
- ANP32A (acidic nuclear phosphoprotein 32 family member A)
- CNOT8 (CCR4-NOT transcription complex subunit 8)
- HDGFL3 (HDGF like 3)
- C11orf71 (chromosome 11 open reading frame 71)
- CACNG4 (calcium voltage-gated channel auxiliary subunit gamma 4)
- SOX11 (SRY-box transcription factor 11)
- ALDOB (aldolase, fructose-bisphosphate B)
- DYRK1B (dual specificity tyrosine phosphorylation regulated kinase 1B)
- CLN3 (CLN3 lysosomal/endosomal transmembrane protein, battenin)
- CDC14B (cell division cycle 14B)
- KIF1B (kinesin family member 1B)
- DPH2 (diphthamide biosynthesis 2)
- UBQLN2 (ubiquilin 2)
- SORBS3 (sorbin and SH3 domain containing 3)
- EHD2 (EH domain containing 2)
- PRDX1 (peroxiredoxin 1)
- FLNA (filamin A)
- TIPARP (TCDD inducible poly(ADP-ribose) polymerase)
- BCL6 (BCL6 transcription repressor)
- NPHP4 (nephrocystin 4)
- LGI1 (leucine rich glioma inactivated 1)

Down-regulated or lower (76):
AAK1, ABCA4, ABCA5, ABCA6, ADAM23, ADAMTS7, ADCK2, AKR1B1, AKT1, ALDH3A2, ALG12, ANO1, API5, ARHGAP35, ASAH1, ATAD2, ATP2A3, ATP2C1, B4GALT1, BHLHE40, BMP15, C6orf62, CACNA1I, CALU, CARMIL1,
CCHCR1, CD7, CDHR1, CDKN2D, CLDN7, CLEC4M, CLINT1, COX7A2, CTRB2, DOCK6, DR1, FDFT1, GOLGA2, GRM1, GRM4, GTF2E2, HNRNPM, IPO9, JPT2, KCNK5, KRIT1, LHX1, LYRM1, MVB12B, NOS3,
NPC1, NPR2, NR3C1, NRL, PPIC, PPWD1, PROS1, PRPF18, PTK2B, PTPRF, RAC2, RBM12B-AS1, RGCC, SERPINA6, SH3BP5, SYK, TCF3, TFAP2A, TLCD3A, ULK2, XBP1, ZNF839, ZNF93, ZRSR2, ZSCAN12,
ZYX
